# Catechol

Organism: Homo sapiens
Source: Enrichr library LINCS L1000 Chem Pert Consensus Sigs
Set type: genes differentially expressed after treatment with a drug or compound
Resource: https://maayanlab.cloud/sigcom-lincs/#/Download

Up-regulated or higher (244):
ACAA1 ACKR3 ACOT9 ACSF2 ALCAM AMDHD2 ANAPC15 ANOS1 ANXA3 AP1M2 ARF3 ARL3 ARMCX2 ASCL1 ASRGL1 BAD BAG1 BCAS1 BCL11A BIK BPHL BPIFA1 BSPRY BTG2 CA12
CACNB3 CASP7 CCN2 CCNB1IP1 CD200 CDH1 CDH3 CDHR1 CDS1 CEACAM5 CETN2 CFAP20 CFTR CHEK1 CHP1 CIT CKB CKS2 CLCA4 CLDN3 CLDN4 CLDN7 CLDN8 COG7 COL4A5
CPA3 CRABP2 CRIP1 CRYBG1 CRYM CTSH CXCL1 CYB5R2 CYP4B1 DACH1 DBNDD1 DDAH2 DDX3Y DLG5 DPYSL2 DRAM1 DRC8 DZANK1 E2F5 EAF2 EDN3 EFNA1 EIF1AY ELF3 EMX2
ENOPH1 EPB41L4B EPCAM EPS8L2 ERBB3 ERBB4 ESR1 ESRP1 ETNK1 EXPH5 EZR F2RL1 FABP6 FAM171A1 FAR2 FMO5 FOLR1 FTO GAB2 GAPDH GFAP GPA33 GPRC5A GRAMD2B GRHL2
GSTP1 HMGB3 HOXA5 HPGD HS3ST1 HSD11B2 ICA1 IDI1 IFT46 IFT52 IFT57 IGFBP2 IRAK3 ISG20 ITGAE ITM2C KBTBD11 KDM5D KHDRBS3 KLF6 KLK8 KRCC1 KRT19 KRT7 KRT8
L1TD1 LAMP3 LEFTY1 LGALS1 LILRA4 LMO3 LRRC1 LZTFL1 LZTS3 MALL MAP2K6 MAP7 MBOAT7 MFAP2 MLF1 MLPH MMP10 MMP7 MNS1 MRPL48 MSLN MUC4 MYB MYCL MYCN
MYL6 MYL6B MYO1B MYO6 NEBL NEDD9 NETO2 NKX2-1 NNMT NSMCE4A OSER1 PAK1 PCCA PEA15 PEX2 PGAP1 PKP2 PKP4 PLAC8 PLK1 PLK2 POLR2L PROM1 PRPF4 PRSS8
PTBP3 PTGER4 PTGES PTK2 PUF60 RAB25 RAP1GDS1 RGCC RHOB RND1 RND3 RPP38 RPS4Y1 S100A10 SCGB1A1 SCGB2A1 SCNN1A SELENBP1 SELENOW SERPINB9 SFTPD SHTN1 SIDT1 SINHCAF SLC15A2
SLC26A3 SLC34A2 SLC39A8 SLC5A6 SMPDL3B SORL1 SOSTDC1 SPAG1 SPAG6 SPINK4 SPINT1 SPON1 ST14 STAU2 SUMO3 TACSTD2 THAP10 TMOD3 TMPRSS2 TOX3 TP53I3 TRAPPC2L TRIP13 TSC22D3 TUBA1A
TUFT1 TXNDC9 UBE2A UGT2B17 USP39 USP9Y UVRAG VAMP8 WEE1 WFDC2 WIF1 WWC1 YBX3 YPEL5 YWHAH ZDHHC11 ZG16 ZNF22 ZNF33B

Down-regulated or lower (246):
KYNU, MITF, JAM3, HMOX1, GRB10, PCOLCE, LGALS3BP, MDC1, ALDOB, ENPP1, SLC39A14, PDGFC, ITGA7, SLC7A8, MAFB, CRP, LEF1, FAXDC2, DRAP1, EIF5A, EPHX1, DVL1, SERPINA1, EIF2S3, ZZEF1,
PDE4A, S100A7, ASNS, MAGEA6, HTR2B, ADO, IFI6, SLN, S100A8, CNOT7, RRAGD, XAF1, MAF, CHST2, CCL4, RGS5, CCL17, DDRGK1, NPL, HOXC10, MS4A4A, APOB, SLC36A1, G0S2, ITM2A,
MCOLN1, SIGLEC1, ALG3, PDLIM5, CPEB1, ITPR3, NADK, TIMM9, FGFR3, TSPAN7, IGFBP5, GSTA1, JUNB, PDZK1IP1, ID2, C1QA, UAP1, MAGEA3, ABCA1, BLVRB, EIF3G, LGALS3, ROBO1, NID1, CTSL,
ENG, VNN1, PLD3, SPP1, SMTN, ADAP2, PGBD5, FHL1, CYP1B1, CAVIN1, FOXO1, SMC1A, CYP2C9, EGR2, IFRD1, BST2, FCMR, NCKAP1L, PPBP, HSPB7, ZRSR2, CCR1, AKR1C1, PCNA, GNA11,
ECM1, SMOX, CD209, TSKU, TIPARP, COL6A3, SLC7A1, TXNRD1, SLC16A6, SPHK1, AKR1B10, AADAC, DTL, TIMM22, MICAL2, BGN, HIP1R, LPIN2, TMEM230, CERK, SNAI2, GLRX2, ZNF91, ASPH, ZBTB20,
RNF128, NTS, IL1RN, MAMLD1, NBL1, TRIB2, FMOD, ATP11B, HMG20B, AK4, SCG2, AKR1C3, KLHL21, PYGM, MMD, TPCN1, TUBG1, TBX2, GSDME, IFI44L, NAV3, PRDX2, ANPEP, IARS2, SLC37A4,
AP1S2, CPVL, NUDT11, PCM1, CPB1, DDX3X, CHGB, SOAT1, SERPINB2, SLC10A3, TGFB1, AKAP12, LYZ, SERPINE1, GPI, SRPX, TXNIP, IL7R, PURA, COL6A2, CYBB, GPR137B, CRISP3, TNFRSF11B, EIF1AX,
EHBP1L1, C1QB, NOP56, PDPK1, LRRC17, SPINK2, PRSS3, ASPN, TCN1, TMEM158, EDNRB, SLC35D1, GC, DUSP7, MFSD12, ABHD17A, DDR2, SACS, SQSTM1, BBX, MAN2A1, GSTM3, IGFBP1, LSP1, C5AR1,
MFAP3L, NRN1, RBM34, MIA, TNC, ACP5, KRT17, CEBPB, ABCB6, PHLDA1, DKK1, IQGAP2, HBD, TGM3, TMEM106B, MAGEA12, DNAJA3, LPL, ZAP70, MN1, PDGFRB, TMEM123, ABHD3, ABCC1, CD36,
TSPAN8, AKR1C2, PUDP, GOLGA8A, EGR1, TM4SF4, GPC3, PIR, SLC23A2, PDLIM4, IFRD2, CASP2, EFNB2, FH, TM9SF3, ACSL1, IGHMBP2, GNG11, PKP1, CSNK1A1, HK1
